LJP005 BT20 3H-TWS-119-10
Homo sapiens, Enrichr library LINCS L1000 Chem Pert

Set type: genes differentially expressed after treatment with a drug or compound
Resource: https://clue.io/

Up-regulated or higher (22):
MT1E, APOD, BID, CCL5, HLA-B, SLC4A4, SPINK1, MAOB, ANXA1, SERPINA3, CRYBG1, AUTS2, SFRP1, NIBAN1, MDK, PPP3CA, SOD2, PRKAR2B, HLA-G, DYRK3, GSN, C14orf132

Down-regulated or lower (32):
SLCO4A1, DUSP4, KAT6B, RPS21, MYC, CRIP1, CCN1, ID4, KRT18, MICAL2, ZBED2, RHOB, DDX3Y, BACE2, LAGE3, FOSL1, GADD45A, TES, GULP1, ATF3, DUSP5, QPCT, FOS, CCN2, PAWR,
HMGCS1, COL1A1, IER3, CD200, ETV1, EGR3, SLC25A13
